Gene set: fluoxetine sus scrofa gpl3533 gse21663 chdir
Species: Homo sapiens
Database: Enrichr library Drug Perturbations from GEO 2014
Study: GSE21663
Set type: genes differentially expressed after treatment with a drug or compound
Resource: http://www.ncbi.nlm.nih.gov/geo/

Up-regulated or higher (122):
- CARP
- SDC4 (syndecan 4)
- IL18 (interleukin 18)
- CD28 (CD28 molecule)
- LIF (LIF interleukin 6 family cytokine)
- HAPLN1 (hyaluronan and proteoglycan link protein 1)
- IL1B (interleukin 1 beta)
- LOC396892
- SMAD3 (SMAD family member 3)
- ATP7A (ATPase copper transporting alpha)
- LOC654408
- GP22-PHOX
- MYD88 (MYD88 innate immune signal transduction adaptor)
- IGF1 (insulin like growth factor 1)
- LOC780435
- ASS1 (argininosuccinate synthase 1)
- CSF3 (colony stimulating factor 3)
- MITF (melanocyte inducing transcription factor)
- IGFBP5 (insulin like growth factor binding protein 5)
- VEGFA (vascular endothelial growth factor A)
- TGFB3 (transforming growth factor beta 3)
- SIRPA (signal regulatory protein alpha)
- RNF114 (ring finger protein 114)
- MIP-1BETA
- LOC780439
- E4
- CSF2 (colony stimulating factor 2)
- LOC396709
- CXCL12 (C-X-C motif chemokine ligand 12)
- FOXO1 (forkhead box O1)
- COL8A1 (collagen type VIII alpha 1 chain)
- CCL5 (C-C motif chemokine ligand 5)
- LOC733657
- LAMB1 (laminin subunit beta 1)
- RENBP (renin binding protein)
- COL5A3 (collagen type V alpha 3 chain)
- CCL3L1 (C-C motif chemokine ligand 3 like 1)
- RACK1 (receptor for activated C kinase 1)
- FBP1 (fructose-bisphosphatase 1)
- VCAN (versican)
- STC1 (stanniocalcin 1)
- ACSL4 (acyl-CoA synthetase long chain family member 4)
- CYB5A (cytochrome b5 type A)
- PLTP (phospholipid transfer protein)
- CAPNS1 (calpain small subunit 1)
- IGF2 (insulin like growth factor 2)
- HBEGF (heparin binding EGF like growth factor)
- EDNRB (endothelin receptor type B)
- LOC396725
- CYBB (cytochrome b-245 beta chain)
- GYS1 (glycogen synthase 1)
- CFLAR (CASP8 and FADD like apoptosis regulator)
- IL1A (interleukin 1 alpha)
- TYR (tyrosinase)
- PTH1R (parathyroid hormone 1 receptor)
- CXCL2 (C-X-C motif chemokine ligand 2)
- CD40 (CD40 molecule)
- FN1 (fibronectin 1)
- HIF1A (hypoxia inducible factor 1 subunit alpha)
- OGT (O-linked N-acetylglucosamine (GlcNAc) transferase)
- SAL1
- IRF3 (interferon regulatory factor 3)
- SFN (stratifin)
- EDN1 (endothelin 1)
- LOC396877
- PDXK (pyridoxal kinase)
- PRKAA2 (protein kinase AMP-activated catalytic subunit alpha 2)
- GPNMB (glycoprotein nmb)
- SPARC (secreted protein acidic and cysteine rich)
- CCR5 (C-C motif chemokine receptor 5)
- MT1A (metallothionein 1A)
- SLA-DRB1*G01
- CYP2C36
- NCOA1 (nuclear receptor coactivator 1)
- PLET
- IGFBP3 (insulin like growth factor binding protein 3)
- LOC733612
- ITIH4 (inter-alpha-trypsin inhibitor heavy chain 4)
- CRYZL1 (crystallin zeta like 1)
- PTGDS (prostaglandin D2 synthase)
- CLEC5A (C-type lectin domain containing 5A)
- CCR1 (C-C motif chemokine receptor 1)
- CMAHP (cytidine monophospho-N-acetylneuraminic acid hydroxylase, pseudogene)
- LOC396821
- CD47 (CD47 molecule)
- LOC396677
- HP (haptoglobin)
- IGFBP6 (insulin like growth factor binding protein 6)
- PGR (progesterone receptor)
- BIN1 (bridging integrator 1)
- LOC403161
- OAS1 (2'-5'-oligoadenylate synthetase 1)
- CNN1 (calponin 1)
- PTHLH (parathyroid hormone like hormone)
- STAT5A (signal transducer and activator of transcription 5A)
- LTF (lactotransferrin)
- PIK3R5 (phosphoinositide-3-kinase regulatory subunit 5)
- KIT (KIT proto-oncogene, receptor tyrosine kinase)
- SELE (selectin E)
- CYP2D25
- EPOR (erythropoietin receptor)
- PRR2
- PLAU (plasminogen activator, urokinase)
- IGFBP2 (insulin like growth factor binding protein 2)
- SELP (selectin P)
- UBA1 (ubiquitin like modifier activating enzyme 1)
- LOC595122
- ALOX15 (arachidonate 15-lipoxygenase)
- GP38K
- LOC654413
- HR (HR lysine demethylase and nuclear receptor corepressor)
- VDAC2 (voltage dependent anion channel 2)
- FGFR2 (fibroblast growth factor receptor 2)
- ALP
- SHAS2
- GJA1 (gap junction protein alpha 1)
- GNAI1 (G protein subunit alpha i1)
- BTG2 (BTG anti-proliferation factor 2)
- C1QA (complement C1q A chain)
- IL4R (interleukin 4 receptor)
- RAMP1 (receptor activity modifying protein 1)
- CAST (calpastatin)

Down-regulated or lower (33):
- MYOC (myocilin)
- LOC780405
- CAT (catalase)
- PEG10 (paternally expressed 10)
- LOC396874
- SCG2 (secretogranin II)
- GPX1 (glutathione peroxidase 1)
- TRAIN A
- CBR1 (carbonyl reductase 1)
- NREP (neuronal regeneration related protein)
- OR7A17 (olfactory receptor family 7 subfamily A member 17)
- SLA-DRB1*G02
- FABP4 (fatty acid binding protein 4)
- CPT1A (carnitine palmitoyltransferase 1A)
- CDH5 (cadherin 5)
- HPS6 (HPS6 biogenesis of lysosomal organelles complex 2 subunit 3)
- BDNF (brain derived neurotrophic factor)
- LOC100037960
- SPI IFN
- CYP2C33
- PRKCA (protein kinase C alpha)
- OLR1 (oxidized low density lipoprotein receptor 1)
- PECAM1 (platelet and endothelial cell adhesion molecule 1)
- MLPH (melanophilin)
- SCG5 (secretogranin V)
- FLT1 (fms related receptor tyrosine kinase 1)
- MMP1 (matrix metallopeptidase 1)
- FABP3 (fatty acid binding protein 3)
- PLIN2 (perilipin 2)
- MGST3 (microsomal glutathione S-transferase 3)
- LPL (lipoprotein lipase)
- KMO (kynurenine 3-monooxygenase)
- PLAT (plasminogen activator, tissue type)
